Organism: Homo sapiens
Source: Harmonizome dataset LINCS L1000 CMAP Chemical Perturbation Consensus Signatures
Set type: small molecule perturbation
Association: gene-small molecule associations by differential expression of gene following small molecule perturbation
Measurement: gene expression by L1000 assay

Increased expression (217):
EXT1 PCSK7 RSAD1 RHBDF1 AZGP1 ZFP2 ZNF208 SQSTM1 ACACA CRTC3 LAMB2 AATF ARAF RAMP3 PPP1R26 CDKL5 SUPT16H MPRIP LINC01278 MAP4K4 GPRC5A AP2B1 RRBP1 ARHGEF12 CTPS2
TBCD DLG5 PRKX NONO TSKU FAT1 HHAT HNRNPU LGALS13 SEMA5A SGSM2 IRX5 SYNPO MUC1 TRAF3 ZIC4 MSN CEP112 GOLGA2P5 ATP6V0A4 CST2 MLPH SNRNP200 KAT7 HNRNPA2B1
NCOR2 ITPR2 WNT11 SMS CDK16 FBXO7 BTG2-DT BTBD18 ASTN2 AKT1 PLPP2 SCAMP3 SCRN1 NAV2 PLEKHB1 SEMA4F RNPEP PIEZO2 SSRP1 BABAM2 IL3 HLCS SPECC1L POMZP3 FAM168B
SPATA20 CCDC93 ADCY1 ANKEF1 HSD17B3 CD207 CHAD HK1 TFE3 FAM168A APLP2 MDN1 TMEM109 MAP3K6 GPRC5B PARVB LINC00588 CHST3 SAV1 DROSHA GPR143 VWF ANKMY1 MYRIP TEX28
ETNK2 DOCK9 CD151 MDC1 ANXA2P2 STEAP4 TOM1 MPP3 CEP250 IRGQ DCLK1 PIP HARS2 EPHA2 SMYD5 RBCK1 GALNT10 TRIO SLC25A15 GSPT1 GLOD4 JADE1 FGD1 EPB41L2 IGF1R
ACADVL TENM4 PHF10 PPIL2 PNPLA6 NXN ITPR3 HYI WDR6 HNRNPM FHIP2B FXYD5 DNM1 PSMC5 COL6A3 SMURF1 MAP3K9 ATP9B MYH10 GRIA4 CNGB3 RANBP2 JAG2 TPD52 PTPN9
MARCKSL1 PSME3 RELB MID1 NKX3-1 RABGGTA MAP1B ATP2C2 TAPBP SLC22A3 CTC1 LPCAT1 ADARB1 BMP4 TCIRG1 YAP1 ACADL RNPEPL1 MAGI2 GALR1 SDC4 CROCC CYP2U1 HSD17B14 FOXI1
ALDH3B2 RGS11 ALG8 RPH3AL PHKA1 KCNJ3 WWP2 SMPDL3B IQCE INSL6 AP1M2 MAP3K4 PTPRF C22orf46P TEX261 SORBS3 CAD KAZALD1 LTBP2 CCDC22 USP22 PLA2G6 BMPR1B MARCHF6 HLA-F-AS1
CCDC7 DENND2B AGMAT GEMIN4 RHOG SCGB1A1 NEDD4L STK39 KAZN NFATC1 MET SMG6 RAB8A CATSPERG CLOCK FOXN1 CROCCP3

Decreased expression (185):
RPS15A, RPS7, RPS23, RNF13, RPL27, CCN6, RPL9, GAD2, RPS21, CCNH, RPS18, FKBP14, LDAH, CBFA2T3, RPSA, RPL23A, CD200, SEC23A, DPM1, RPS24, DUSP11, RPL21, PPIA, SREK1IP1, MRPS22,
RPS14, UBE2B, RECQL, TPRKB, RPLP1, USP15, FNTA, TMEM168, RPP14, RPL7A, SMAD5, NFE2, UQCR11, PDLIM3, NLRP3, LIAS, SDHD, TSC22D2, LRIF1, NDUFB3, RPL30, IQCB1, TMEM50B, RPL27A, MAGOH,
LY6H, LEMD3, RIOK2, RASGRP2, NDUFB5, NDUFB8, TTC1, SNRPD2, CTSV, CACNA2D3, ITGB3BP, GOLGA7, CGRRF1, CFAP20, LAMTOR3, AUNIP, LILRA3, DLK1, GMCL1, GGH, CEP76, STX7, COMMD8, RAB21, SMIM8,
KLF4, PSMA7, AGGF1, SPCS3, NDUFAB1, PRR5L, RPL37A, TAF7, MRPL39, SLC35A1, RPL39, NUDT11, SNX2, CYP27B1, ANKRD46, DUSP26, MRPL16, YAF2, MTMR6, SNAP29, ZNF124, DDOST, PSMD6, BCAS2, LIG4,
STXBP6, NSUN3, TUBA1C, P2RX1, DUT, TSFM, LAMTOR5, NDUFB6, CAND1, COX7A2L, SCFD1, EIF2B2, MAPK14, ZNF770, NDUFS4, RPS10, SNAP23, TSG101, UEVLD, HOXC5, AP3S1, ERGIC2, BST1, HAND2-AS1, HSPA13,
EAF2, SCAMP5, CUL2, RPL32, SQOR, DHDDS, ISCA1, MUC2, ABHD17B, RPS3A, MAP3K7, SSR3, TMEM38B, MOCS2, AKR1A1, UBE2D2, TMEM33, RSL24D1, RMI1, SNX3, IL1B, DCK, ODAD2, MYNN, ACYP1,
FABP6, PPID, SLC28A3, TM2D1, OSBPL2, HIBCH, USP8, TIPRL, BET1, OSBPL8, MMP1, ASNSD1, YIPF5, NTSR2, IREB2, PRRG4, EIF2S1, ANAPC10, WASHC4, ERP44, RPS13, DCUN1D2, ACTR10, RAP1B, RPL19,
NDUFS3, MAT2B, PPP1R12A, RLIG1, CD164, CDC6, ELOB, RPL24, GNS, ATP5MG

Set: BRD-K30563122
